Organism: Homo sapiens
Source: Enrichr library HDSigDB Human 2021
Set type: gene signatures collected for Huntington's disease research
Resource: https://www.hdinhd.org/

Genes (14):
- AS3MT (arsenite methyltransferase)
- ASCL2 (achaete-scute family bHLH transcription factor 2)
- ATF7IP (activating transcription factor 7 interacting protein)
- CYB561D1 (cytochrome b561 family member D1)
- GPRC5C (G protein-coupled receptor class C group 5 member C)
- HTRA4 (HtrA serine peptidase 4)
- NTSR2 (neurotensin receptor 2)
- RHPN1 (rhophilin Rho GTPase binding protein 1)
- SERPINF1 (serpin family F member 1)
- TEKT2 (tektin 2)
- TEX101 (testis expressed 101)
- TM4SF19 (transmembrane 4 L six family member 19)
- TPSAB1 (tryptase alpha/beta 1)
- TPSB2 (tryptase beta 2)

Gene list: Genes Up-Regulated In PC12 Htt-Q74 Vs PC12 Htt-Q23 Upon 24 H Of Induction PMID28499347
Study: PMID:28499347
